Organism: Homo sapiens
Source: Enrichr library LINCS L1000 Chem Pert Consensus Sigs
Set type: genes differentially expressed after treatment with a drug or compound
Resource: https://maayanlab.cloud/sigcom-lincs/#/Download

Up-regulated or higher (243):
PTGER3, CFI, NISCH, GOLGA8A, ZNF91, F3, LDHB, TLK2, LCN2, ATP6V1B1, RNASE2, KIF1A, CADPS2, PLAAT3, SERPINE2, ENC1, HEATR1, SLC43A3, ASS1, LTF, ALOX5, BAD, FBXO21, DMXL2, GNAS,
RNF167, ZFPM2, HLA-DQA1, TMEM100, QSOX1, APOC2, MNDA, ACBD3, DLD, SERPINB2, CITED2, MMD, GPATCH8, TRAM1, PCCA, KLK10, SNAPC5, TIMP3, RNH1, TPM4, GAS1, POLG2, GALNT3, GPRC5B, VCAN,
ATF4, ADO, PNMA8A, NACC2, SLC12A2, SERPINF1, PLAT, CTSH, VEGFA, RGCC, ATP2A2, ADORA2B, CD52, ELK3, ZNF83, PPP1CC, MMP12, FCER1G, FJX1, ALOX5AP, PLAAT4, S100A9, CDH6, CHN1, CDK6,
ATP7B, TRAF5, NCK1, GPX1, COPS7A, KDM5D, SLC7A5, MXRA8, ST6GAL1, IFNGR1, CHL1, SPRY2, RBP1, CERK, RPS4Y1, SEMA5A, RFC4, LYPD1, DDX3Y, FAP, SYT17, MKNK1, TRIB2, ZFAND1, SKP2,
C7, PRPF4, S100P, OLFML2A, IRS2, IL1RAP, CILP, ABCC3, PRKCA, CLK4, TFRC, KIAA0753, S100A8, HCK, BTG2, CD14, CD163, AGO3, ZBTB18, C3, GLUL, GPI, TAGLN, PCNA, PTGES,
MEIS1, HAUS3, TGFBI, AK1, TMEM176B, BIK, CIAO3, PODXL, RUNX1, HAL, INSIG1, GALNT6, ISLR, PFKM, SMARCD3, MOXD1, WT1, ZNF395, POLE3, SHMT2, TREM1, STXBP1, CA12, NPTX1, RARRES1,
CX3CR1, SCD, TNFAIP3, SSX2IP, GNA14, CUX1, PLBD1, TENM4, EHD3, EMX2, PTPRO, TRIM32, COL6A1, PDZD2, RBFOX2, TYROBP, THY1, KCNK1, SPRED2, SLC24A3, SULF1, BPHL, NMD3, WFDC2, GPX3,
CALM3, CRELD2, CANT1, ANXA6, PLXDC1, ITPR1, NRN1, REPIN1, CD53, SCNN1A, CXCL1, RAMP1, IGFBP4, PURA, KCTD3, RASSF2, PTGIS, NUPR1, NPRL2, TFPI2, AREG, VSIG4, ARF3, TSPYL5, KCTD12,
MMP7, GANAB, ZZZ3, NR2F2, RARRES2, EHF, IDH3B, TCN1, PPP2R5A, CXCL8, RPIA, GRB7, IPO13, WASF1, UGCG, CLEC11A, MUC5B, MREG, ALDH1A3, FNBP1, PAN2, NSG2, MITF, MT3, MET,
CACNB2, IFI30, ADCY1, COX7A1, ADAM28, TIMM9, MGLL, SPRY4, MYNN, VANGL1, KCTD5, FBN2, NINJ2, EIF1AY, CAPZB, RHOBTB3, LY86, MMP9

Down-regulated or lower (241):
A1CF, AAMDC, ABAT, ABCA8, ABCB1, ABCC2, ABCG2, ACAA2, ACADL, ACE2, ADGRG6, ADIPOQ, ADIRF, AHSG, AIM2, AKAP7, AKR1B1, AKR1B10, AKR1C1, AKR1C2, AKR1C3, ALCAM, ALPL, APOA1, APOA2,
APOB, APOC3, APOH, ARG2, ARL4A, ATP1B3, ATP6V1D, ATP8A1, ATP9A, BCAS1, BGN, BID, BLVRB, BMP2, BMP6, CALCRL, CASP10, CCL8, CCN3, CD38, CDC42, CDH1, CHD1L, CHRDL1, CIDEC,
CKS1B, CLDN8, CLU, COL14A1, COL18A1, CPS1, CRABP1, CSGALNACT1, CXADR, CYP3A4, CYP4B1, DAPK1, DHRS11, DHRS2, DNAJC1, DPP4, DSP, DUOX2, DUSP5, E2F2, EDNRB, EGFL7, ENO1, EPCAM, F2RL1,
FABP1, FBXL12, FCER1A, FGA, FGB, FGF13, FGG, FLNA, FRZB, FSD1, GALC, GALNT1, GBA3, GCH1, GCLM, GK, GLDC, GLUD1, GMPR, GNAI1, GOLGA8H, GPM6B, GPR171, GPX2, GPX4,
GSTA1, HEBP1, HGD, HMG20B, ID1, ID4, IL13RA2, IQGAP2, ISG20, ITIH2, JCHAIN, KCNJ16, KLF2, KLF6, KRT14, KRT15, KRT16, KRT17, KRT5, KRT6A, KRT7, LAMP1, LAPTM4B, LDOC1, LEF1,
LRRC19, LY6D, LYPD3, MAGEA1, MAGEA12, MAGEA3, MAGEA4, MAGEA6, MAMLD1, MAN2A1, MAP2K2, MCTP1, MEX3D, MFSD12, MT1E, MT1F, MT1G, MT1H, MT1HL1, MT1X, MT2A, MTTP, MYOF, NAAA, NEBL,
NECTIN3, NEDD9, NFATC3, NFKBIB, NKX2-1, NMT2, NQO1, NR4A1, NTRK2, NTS, OPHN1, OPTN, PAH, PALM, PAPSS2, PCK1, PCSK1N, PCSK5, PEBP1, PERP, PIP, PIP4K2A, PIR, PLEKHM1, PLPP1,
PLPP2, PLXND1, PON3, PPFIA1, PRDX4, PRKD2, PTPRN2, RADX, RASIP1, RBP4, RCAN1, RELN, RHOB, RHOF, RNF128, RSAD2, RTN1, S100A6, S100A7, SALL1, SCGB1D2, SCGB2A1, SCGB2A2, SDC4, SERPINA1,
SFN, SHOX2, SI, SIRT3, SLAMF7, SLC26A3, SLC2A3, SLC38A2, SOD1, SORD, SOX17, SOX9, SPINK5, SPINT2, SPOP, SSX1, STAT4, TAC1, TACC2, TARP, TCEA2, TESK1, TG, TGFBR3, TM4SF1,
TM4SF20, TM4SF4, TMSB15A, TP63, TRAT1, TRIM29, TSKU, TWIST1, TYRP1, UCHL1, UGT2B28, UPP1, UVRAG, VIM, WASHC5, YWHAB

Set: Iopromide
